Atf6b KO mouse GSE35651 sample 2659
Mus musculus, Enrichr library Gene Perturbations from GEO

Study: GSE35651
Set type: genes differentially expressed after knockdown, knockout, mutation or overexpression of the named gene
Resource: http://www.ncbi.nlm.nih.gov/geo/

Up-regulated or higher (239):
1700018B24Rik 2310079G19Rik 2610203C22Rik 4930535E02Rik 4930539N22Rik 4933439C10Rik 5730575I04Rik 6330437I11Rik 6820402A03Rik 9630055L06Rik A430110C17Rik A4gnt Abra Acot6 Adamts15 Adra1b Ahsp Ang2 Apba1 Apobec2 AU018091 Axin2 B3gnt4 B4galnt3 BC051019
Bdnf Brca2 Casp14 Cavin4 Ccl24 Ccl8 Ccnj Ccr3 Cd209d Cd55b Cd5l Cdc42bpg Cdca7 Cdo1 Cenph Cenpi Ces1c Cfap95 Cfhr4 Cgas Chaf1b Clca2 Cldn10 Clec10a Clps
Clvs1 Cma1 Cma2 Col24a1 Cpa3 Cryba1 D830024N08Rik Ddias Ddx23 Defa20 Defa3 Defa4 Deup1 Dnah8 Dnajb8 Dtl Dus4l E2f4 E330037M01Rik Ear1 Ear10 Eme1 Ephb3 Exo1 Fam222a
Fmo1 Foxred2 Fut9 Fxyd2 Fxyd4 Gapt Gipc3 Gjb5 Gjd3 Gm3086 Gm4532 Gm9693 Gpc2 Gpr83 Greb1 Grifin Grn Gsta3 Gtse1 Gtsf1 H1f1 H1f5 H2-T13 H2ac13 H2ac23
H2ac4 H2bc23 H3c1 Hamp2 Hhip Hopx Hormad1 Hoxd10 Hoxd11 Hoxd13 Hpn Htatsf1 Igh-V10 Igha Igk-V21 Igkv1-117 Igkv10-96 Igkv3-4 Il13ra2 Kcnj16 Kcnmb2 Kcnq3 Rbp2 Kif18b Kifc1
Kifc5b Krt16 Krtap21-1 L3mbtl2 Lars2 Lct Lgr5 Lix1 Lmnb1 LOC100049077 Lockd Lsr Mageb5 Mcc Mcpt1 Mcpt2 Mcpt4 Mex3a Mlxipl Mnx1 Ms4a10 Myh2 Myh8 Nat3 Ncapg
Neil3 Ngf Npb Npy1r Nr1i3 Hrg Nxpe2 Osr1 Otor Padi4 Pdzd9 Pgk2 Pi16 Pkp1 Pla2g2a Pla2g4c Plaat5 Platr26 Plppr4 Pnliprp1 Pnliprp2 Prss41 Psrc1 Pthlh Ptpro
Rab44 Rad54b Rcor2 Reg4 Retnla Retnlg Rfx2 Rmrp Rn28s1 Rnase2a Rnf32 Rnf43 Rtbdn S100g Scgb2b20 Scnn1g Serinc4 Sh3rf2 Skor1 Slc30a2 Slc34a2 Slc6a12 Slc6a7 Sln Snord33
Spag5 Spink1 Spink4 Sprr4 Spta1 Ssb Stfa1 Stk39 Stra6 Sult1e1 Sypl2 Syt10 TCTE3 Tex101 Tex15 Tg Tgm5 Ticrr Tmem91 Tmprss13 Tnfrsf25 Tnnt2 Tnnt3 Trdn Treml6
Trim55 Trp53-ps Trp53i13 Trpv3 Trpv6 Uhrf1 Usp49 Xlr3c Xlr4b Zfp185 Zfp652os Zfp946 Zfp998 Zmynd10

Down-regulated or lower (360):
1700001J03Rik, 1700013G24Rik, 1700019A02Rik, 1700029M20Rik, 1700067P10Rik, 1810065E05Rik, 2210019G11Rik, 2610206C17Rik, 4833415N18Rik, 4930456L15Rik, 4932414J04Rik, 4933416I08Rik, 9130227L01Rik, 9530051G07Rik, A230051N06Rik, A2m, A430093F15Rik, A930038B10Rik, Aadac, Abca12, Abca16, Acacb, Acod1, Acrv1, Adam18,
Adamtsl2, Adcy2, Adgra1, Adh4, Adora2b, Adra2a, Ak4, Akr1c18, Alpi, Angpt1, Angptl4, Ankrd34b, Aoc1l3, Apol10a, Apol10b, Arg2, Arl11, Arl14, Art4, Asb4, Atf6b, Atp2b3, AU021092, B430305J03Rik, BC055111,
Bhmt, Bhmt2, Ca12, Ccdc162, Ccdc182, Ccdc198, Ccdc85a, Cckar, Ccl20, Ccl3, Ccr7, Cd160, Cd96, Cdh10, Ces1f, Cfap61, Ch25h, Chrdl2, Chrna4, Chrna5, Cimap1c, Clvs2, Cmah, Col28a1, Colec10,
Cpa4, Cpne8, Crisp3, Cst11, Cst6, Cxcl10, Cxcl11, Cxcl9, Cyp2c65, Cyp2c66, D730001G18RIK, Dbp, Ddx43, Defb37, Dhrs9, Dio2, Dio3os, Disp3, Dmgdh, Dmp1, Dmrta1, Dnah17, Dnah2, Dpys, Dscam,
Dusp29, E130202H07Rik, Eda, Elovl4, Emp1, Epop, Eppin, Erc2, Erich3, Esm1, Etv5, Eya2, F2, F2rl3, Fabp1, Fabp2, Fads6, Fam167a, Fcer2a, Fcmr, Fcrl1, Ffar4, Fosl1, Fpr1, Fyb2,
Galnt13, Galr1, Gcsam, Gem, Gja10, Gm1604a, Gm4793, Gm5108, Gng4, Gp9, Gpat3, Gpr27, Gpr39, Gpr6, Grip1, Grip2, Gzmc, H2-T3, H60c, Hkdc1, Hmgcs2, Hsd17b13, Hsd3b1, Hsd3b6, Htr1d,
Htr2b, Htr2c, Htr5a, Htr6, Htr7, Ido1, Ifng, Igfals, Igh-VX24, Ighv14-2, Il12b, Il1rn, Il6, Isl2, Isx, Jhy, Kcne2, Kcnip1, Kcnmb4os1, Kcns1, Klhl40, Klra12, Krt6b, Krt71, Krt75,
Krtap20-21, Lhfpl5, Lilra5, Lkaaear1, Lrrn1, Lrtm2, Ly6g6c, Lypd3, Lyzl6, Magea5, Meig1, Mfsd6l, Mgat4c, Mmp10, Mmp13, Mmp3, Ms4a1, Ms4a19, Ms4a5, Msc, Myadml2, Mybpc3, Mybph, Myl7, Myom2,
Myot, Nags, Nanos3, Nlrp9c, Nol4, Nos2, Nr1d2, Nrg1, Nrn1, Nts, Nudt10, Olfml2b, Or10ak13, Or10am5, Or10j27, Or10j3, Or10j7, Or12e1, Or12e7, Or13a18, Or1j15, Or1n1b, Or2a25, Or2a56, Or2aj5,
Or2ak5, Or2d2, Or2f1b, Or2q1, Or2w2, Or4a47, Or4a68, Or4p20, Or51ag1, Or51d1, Or51h1, Or52ab4, Or52h2, Or52s6, Or5an9, Or5c1, Or5p76, Or6c1b, Or6c69b, Or7g20, Or7g30, Or8k53, Padi2, Padi6, Pax7,
Pbp2, Pcdh15, Pcdhb10, Pcsk5, Ggt1, Phf11d, Phox2b, Plet1, Pln, Plppr5, Plscr1l1, Ccn3, Pof1b, Pou2f3, Prap1, Prkg2, Prl6a1, Prr5l, Pspn, Ptk6, Ralyl, Ranbp17, Rasgef1c, Reg3b, Reg3g,
Rhox6, Rhox9, Cck, Snurf, S100a8, S100a9, Cabp1, S1pr4, Sarm1, Sds, Scgb2b2, Scgb3a1, Serpina1c, Serpina1d, Serpind1, Spp1, Shh, Sis, Six2, Slc10a2, Slc10a6, Slc13a1, Slc16a8, Slc22a6, Slc3a1,
Slc47a1, Slc51a, Slc51b, Slc6a15, Slc9a3, Sntg1, Spata18, Spesp1, Spmap2, Sprr1a, Sptssb, St3gal1, Steap4, Styxl2, Syce1, Tas1r2, Tas1r3, Tcf23, Tekt1, Tescl, Tex12, Tff2, Tfpi2, Tmem139, Tmem190,
Tmigd1, Tmsb15a, Tnf, Tnfsf8, Tpd52l1, Tph1, Trex2, Trim29, Ttc21a, Ubash3a, Ubd, Ube2q2l, Ucn2, Ugt1a1, Ugt2b36, Ugt2b37, Ugt2b38, Ugt2b5, Unc79, Usp50, Vmn1r172, Vmn1r42, Vmn1r43, Vmn1r51, Vmn2r-ps57,
Vmn2r42, Vnn1, Vsig2, Vstm2a, Wfdc12, Wnt5a, Xcl1, Zfhx4, Zic4, Znrf4
